Gene list: LJP005 A375 24H-AZD-6482-10
Species: Homo sapiens
Database: Enrichr library LINCS L1000 Chem Pert
Set type: genes differentially expressed after treatment with a drug or compound
Resource: https://clue.io/

Up-regulated or higher (81):
ABCA1, ACADVL, ADAMTS1, AHR, AREG, ATP9A, BEX1, BEX4, C14orf132, CADM1, CAMK2N1, CAP2, CD24, CD93, CDC42BPA, CDK19, CEMIP2, CLIC3, COL21A1, COL9A3, DICER1, DUSP1, EEF1A2, EPHA3, ERBB3,
FAM8A1, FOS, GALNT7, GOLGA8A, GSN, H2BC5, HLA-DPA1, HLA-DRA, HLA-DRB1, IDS, IFI6, IFITM1, IGF1R, IGFBP3, IL1B, IRS1, ISG15, KCNMA1, LGALS3BP, LGR5, MANSC1, MFAP5, MGP, MYO6, NEAT1,
NPDC1, NR4A2, NT5E, PEG3, PHLDA1, PLBD1, PLCB4, PRAF2, PYCARD, RGS4, RGS5, RNASET2, ROBO1, SERPINB2, SLC1A1, SNAP25, SOX9, SPINK1, STC1, STK39, STMN2, STX1A, THBD, TPP1, TPPP3,
TRA2A, TRPS1, XYLT1, ZFP36, ZIC1, ZNF423

Down-regulated or lower (62):
LCP1 ITGAE SFN POLE2 KLK11 ODC1 GINS2 NLRP2 MSMB CCNA2 CEP55 SPC25 FOLR1 WT1 CKS1B CDC25A GTSE1 MCM4 P3H2 IMPA2 SNRPB ALDOC CDC25B YME1L1 RRM2
HSPA14 IDI1 VDAC3 CDC45 SCD BBOX1 FERMT2 MKI67 GMNN RAD51C RPA2 ANPEP PDGFC MYBL2 ESPL1 LPL NUSAP1 TACSTD2 NCAPG2 PTGDS KIF18B AKR1C3 MCM10 MELK FEN1
BIRC5 RFC5 CSRP2 MIS18BP1 GINS1 ANP32E KRT15 BNIP3 ARG2 SQOR CDC6 OIP5
